Gene set: HCV JFH-1_24Hour_20200238_GSE20948
Species: Homo sapiens
Database: Harmonizome dataset GEO Signatures of Differentially Expressed Genes for Viral Infections
Study: GSE20948
Link: http://www.ncbi.nlm.nih.gov/geo/query/acc.cgi?acc=GSE20948
Set type: virus perturbation
Association: gene-virus associations by differential expression of gene following viral infection
Measurement: gene expression by microarray

Increased expression (300):
ZBTB35, MRPL10, RARS1, YARS1, CXCL5, CLCF1, STC2, PTPN2, NUDT4, CEBPB, C19orf25, HDDC3, LAMTOR3, MRPL49, EPB41L5, RPL3, ENOSF1, CREBRF, ATP6V1B2, BLTP3A, DUSP12, SOS1, EDEM3, DDI2, BHLHE40,
EIF1, ZSWIM5, WAC, INPP1, TMEM161B, TXNL4B, PSMC3IP, ZNF408, LEPROTL1, TRMT1, SLC25A33, ZNF844, SLC35A4, PHGDH, CSNK2B, ATIC, EIF6, SMAD2, CPN1, HNF1A, HES4, PCK2, C9orf40, RBMS1, TRMT10B,
CENPM, COMMD3, SLC29A1, SPRYD4, VDAC2, RAD1, WDR25, ZNF100, R3HCC1L, CYP2B6, EIF4EBP1, SNHG15, MARS1, TMEM176A, KLF2, FAM241A, SF3A2, SEC63, TEX261, ZNF419, ABHD5, RNF115, RCHY1, SIRAL2, POC5,
CARS1, ARFGEF1, NNMT, MYC, GDF15, SLC43A1, CYP1A1, LMLN, FAM76A, CTH, SART3, ZNF606, TRIM68, TXNIP, SERPINE1, EIF2B3, NUP35, RSRC2, CNBP, SFN, WDSUB1, NUDT3, CHTOP, ZNF10, UBE2L6,
SLC7A11, AREG, WDR41, OCRL, GOT1, GAS5, RPLP0, AGT, RAE1, SMPDL3A, KLF6, AKTIP, SLC3A2, NOP53, MARS2, ABCG2, RELA, CBX4, RGMB, PHLPP2, EBNA1BP2, NCOR1, ANG, SLC39A6, FNDC3B,
RFXANK, MAIP1, USP1, SHMT2, TRAPPC4, ZNHIT6, CEBPD, SSBP2, TACO1, NFIL3, ASL, SERTAD2, C22orf39, FOXP2, NCOA1, GNPNAT1, IFNAR1, TRIM2, DPM2, AKIRIN2, ECHDC3, SPNS1, DANCR, PRPF4, ACP6,
ADGRG6, THG1L, RCN1, RAB3GAP1, PCBD2, CHST3, ZBTB17, HOMER2, SCO2, PNPLA8, UBE2D2, RPL13, RPS4X, CREBL2, GMEB2, ADAT2, NAGLU, SPRY1, SULT2A1, ANTXR2, NRG1, BCOR, TMEM222, VMA12, KCNMB3,
NSRP1, MRPS18B, CRADD, PLAC9, RAB9A, QRSL1, CA5BP1, NDUFS8, ACSL1, ALPK2, CD55, GPR108, METTL4, VCAN, GABRG1, RIOK3, ZBTB10, LPCAT3, RCCD1, RBMS2, VEGFA, MAFF, PPP1R15A, GLRB, WDR72,
DKC1, NAPA, ZBTB8A, DNAJA3, HEXB, AMACR, UPP1, TRIM25, PDCD10, FOXRED2, DACH1, EGFLAM, RBPJ, ASNS, LGALSL, UQCC6, MEF2D, KMT5B, TMEM138, FBL, MRPS30, AIMP2, CDS2, FGG, BRAP,
SINHCAF, DERA, KCTD7, METTL23, MGAM, HERPUD1, SCGN, C4orf46, AGA, TSC22D3, MVP, U2AF1L4, SLC9B2, DUT, PRKCA, TSC22D1, LIN52, CYP2R1, STEAP1, PNMA1, MAPK8IP2, ACSL5, RNF113A, AAMP, TRIB3,
CST11, H1-0, SENP8, AARS1, SLC1A4, UTP15, TLK2, GET3, MED6, NOSTRIN, CD320, MED12, NDUFAF5, NR3C1, LIN37, MRPL15, YJU2, GADD45A, CDK7, PLEKHF2, GPHN, ZBED3, OSMR, WARS2, LOC100630918,
PPT1, PRR13, CTNS, GRHL1, RPF2, PURA, ZNF292, WDR48, CCDC51, PARP2, CFH, ADO, OGFOD1, ACSL3, TRPM6, ZFY, ALDH1L2, PTRH2, BIRC2, XPO5, CTCF, PGGT1B, HYI, TAS2R14, PFKM

Decreased expression (300):
PCGF3, NIPSNAP1, CAT, IER3, ID4, RNASET2, PCDHB6, RAB22A, IDI1, TRMU, TM4SF4, IFNGR2, SUSD4, KDELR3, ADI1, DCAF6, LACTB, OCA2, PPHLN1, P4HA2, EHD1, SNRPA1, SERPINA4, CSRP2, AKR1B1,
ATP6V0D1, PPP4C, THAP4, TRPV4, ALAS1, BAMBI, PIR, SELENOS, CPSF6, CDC50B, GLCCI1, PLLP, CDK5, ACTB, RILPL2, TMEM120A, CIB1, RRAS, PSMA2, ZDHHC16, UPK1B, VANGL1, SAMM50, DNMT3B, HAUS1,
GSTM1, NFKBIA, FSTL1, CETN2, ADAMTS1, EPOR, BCL2L12, TMEM109, MYLK, PSME3IP1, OAT, SFXN3, PRXL2A, ZC3H14, SLC4A5, NSDHL, CPE, NCF2, PEDS1, NFKBID, CALM1, EIF2AK1, INPP4A, AMPD2, H2BC6,
LRCH4, ADM, SNAP25, ITSN1, TMEM14A, HMGCR, ATG2A, PRADC1, FSCN1, SACK1D, MFF, RNF5, SLC29A3, RHEB, TOM1L2, PGM3, RAB34, ZNF32-AS3, LRRC8A, DTL, PLSCR3, ANAPC15, CDS1, CUL5, CCDC107,
KPNA1, PSMB3, ZNF362, TPM1, EPPK1, BIN3, SNX7, PSMC1, CABLES2, GPX1, UCA1, PGM5, MMAB, RTL8C, CPB2, DHCR7, DCN, POLR2H, ARRB1, CARS2, ALS2CL, PRDX1, PLCH1, DAXX, UNC119,
FKBP9, RPUSD3, DNAJB11, ACSS2, HCN4, GYS1, STARD10, HSD11B2, MRPL4, TMEM248, GRHPR, NPNT, PRSS55, RNPS1, ID1, SCNM1, RHOD, RAB4B, CES2, ASNSD1, TSPAN33, GLYCTK, ICAM3, TSPAN9, JPT1,
HMGN3, TTC38, TIMP2, FAM151A, INSIG1, TMEM97, ITGB6, NDUFA9, G6PC3, SPAG7, INTS8, CARHSP1, AKR1C1, CDC6, EMC3, FAM220A, IL17RB, TIMP4, C1orf122, ADAMTS9-AS2, MGAT1, PNP, SSH3, LPCAT1, ELK3,
FXR1, ADIPOR2, FADS2, CHFR, PLAU, MLF2, GALNT12, TRIM27, LOC100506730, LCMT1, PSMD1, CAPZB, GAS2L1, EIF3G, ETS2, TESK2, CTSE, GDE1, PRKAG2, BAX, CSRP1, ALDOC, CRIP2, ID3, TAGLN,
SLBP, FDFT1, PLAAT4, PFKFB3, ZMAT3, DDX23, VSNL1, LIN7B, CYFIP1, OLFML3, BSCL2, MBD4, EIF5, UCP2, CYP27A1, IMP3, TMT1B, IVNS1ABP, NDUFS3, BHMT2, RPS24, TRAF3, BAIAP2-DT, MRPS6, IGF2BP3,
HABP2, MLLT11, PNPLA3, SSR2, S100A10, ABCC6, MCM5, NACC2, GNPTAB, GLT8D1, RPS6KA3, RRM2, DEXI, RRP36, DDX41, NOM1, RNPEP, TINF2, GAMT, TSG101, MYL9, MYPOP, NIPA2, SH3RF2, HEBP1,
NAT2, BIN1, EGR2, TUBB6, HSP90AA1, AKR1B10, GPX2, GPX3, HM13, ANGPTL2, CMBL, PDIA5, TUBB, HABP4, GMNN, SLC25A44, FRG1, IDH2, UQCRFS1, DFFA, PSMA1, EPSTI1, TM2D2, CBR1, PLXND1,
TSPAN3, COMMD7, RNF26, NECTIN2, PRR11, CSTPP1, BCAS2, NSUN2, SURF2, MRPL3, SALL2, NHLRC4, TMEM115, ZNF710, POP5, PSMA4, CASP6, SH2D3A, HKDC1, MBTPS1, ACLY, CXXC1, POGLUT1, ACOT9, COPS8
